# BRD-A25775766_Securinine_HA1E_24.0_h_10.0_um

Organism: Homo sapiens
Source: Harmonizome dataset LINCS L1000 CMAP Signatures of Differentially Expressed Genes for Small Molecules
Set type: small molecule perturbation
Association: gene-small molecule associations by differential expression of gene following small molecule perturbation
Measurement: gene expression by L1000 assay

Increased expression (67):
PLEKHA5 FKBP1B AQP9 DENND1B CXCR4 TMEM158 ABCC5 CHI3L1 FCGBP GDF15 EPHX1 SNCA PLA2G4A 1060P11.3 FRY MDK ANXA10 PRUNE2 SUSD4 SSBP2 SNAP29 BID ID1 HPSE SLC27A3
PDPN MT1F NQO2 NQO1 QPCT TDP2 GPX2 VSNL1 BPHL GCLC IL13RA2 SYT1 IFI6 MAPKAPK3 RGCC CA2 TPR CDKN1A EIF5A PRRC2C APLP2 SLC7A11 SQSTM1 GMPR TXNRD1
AHR BMP4 GCLM HBB GPC1 HMOX1 MX1 SDC1 RNF128 RXYLT1 PLBD1 LAMP3 PTGS1 PIK3CA NELL2 SELENBP1 NRGN

Decreased expression (91):
- GOLGA8B (golgin A8 family member B)
- DHCR7 (7-dehydrocholesterol reductase)
- PTGIS (prostaglandin I2 synthase)
- IL32 (interleukin 32)
- NNMT (nicotinamide N-methyltransferase)
- XBP1 (X-box binding protein 1)
- CHRDL1 (chordin like 1)
- CD24 (CD24 molecule)
- IRS2 (insulin receptor substrate 2)
- GOLGA8A (golgin A8 family member A)
- TNC (tenascin C)
- MPRIP (myosin phosphatase Rho interacting protein)
- ACSL1 (acyl-CoA synthetase long chain family member 1)
- FASN (fatty acid synthase)
- SERPINE2 (serpin family E member 2)
- ACSL4 (acyl-CoA synthetase long chain family member 4)
- IDI1 (isopentenyl-diphosphate delta isomerase 1)
- TACSTD2 (tumor associated calcium signal transducer 2)
- MGP (matrix Gla protein)
- KRT17 (keratin 17)
- IGF1R (insulin like growth factor 1 receptor)
- ALDH1A3 (aldehyde dehydrogenase 1 family member A3)
- NDN (necdin, MAGE family member)
- ACTA2 (actin alpha 2, smooth muscle)
- AK4 (adenylate kinase 4)
- MARCKS (myristoylated alanine rich protein kinase C substrate)
- PTGES (prostaglandin E synthase)
- TCIM (transcriptional and immune response regulator)
- FABP7 (fatty acid binding protein 7)
- ACKR1 (atypical chemokine receptor 1 (Duffy blood group))
- RARRES1 (retinoic acid receptor responder 1)
- APOD (apolipoprotein D)
- HMGCR (3-hydroxy-3-methylglutaryl-CoA reductase)
- TSC22D3 (TSC22 domain family member 3)
- NFIB (nuclear factor I B)
- ANXA3 (annexin A3)
- KRT7 (keratin 7)
- INSIG1 (insulin induced gene 1)
- CRYAB (crystallin alpha B)
- PDZK1 (PDZ domain containing 1)
- FSTL3 (follistatin like 3)
- GRB10 (growth factor receptor bound protein 10)
- CRIP1 (cysteine rich protein 1)
- DKK1 (dickkopf Wnt signaling pathway inhibitor 1)
- GRAMD2B (GRAM domain containing 2B)
- TIMP3 (TIMP metallopeptidase inhibitor 3)
- DDIT4 (DNA damage inducible transcript 4)
- TLE1 (TLE family member 1, transcriptional corepressor)
- PDLIM1 (PDZ and LIM domain 1)
- SLC7A5 (solute carrier family 7 member 5)
- SQLE (squalene epoxidase)
- COL14A1 (collagen type XIV alpha 1 chain)
- KRT14 (keratin 14)
- SCEL (sciellin)
- SFRP1 (secreted frizzled related protein 1)
- HMGCS1 (3-hydroxy-3-methylglutaryl-CoA synthase 1)
- GPX3 (glutathione peroxidase 3)
- CHPT1 (choline phosphotransferase 1)
- PGM1 (phosphoglucomutase 1)
- SLC26A2 (solute carrier family 26 member 2)
- EVL (Enah/Vasp-like)
- SPTAN1 (spectrin alpha, non-erythrocytic 1)
- CYP51A1 (cytochrome P450 family 51 subfamily A member 1)
- NEDD9 (neural precursor cell expressed, developmentally down-regulated 9)
- CDKN1B (cyclin dependent kinase inhibitor 1B)
- SCD (stearoyl-CoA desaturase)
- RPS4Y1 (ribosomal protein S4 Y-linked 1)
- NFKBIA (NFKB inhibitor alpha)
- ENPP2 (ectonucleotide pyrophosphatase/phosphodiesterase 2)
- SETBP1 (SET binding protein 1)
- PMEPA1 (prostate transmembrane protein, androgen induced 1)
- DDX3Y (DEAD-box helicase 3 Y-linked)
- APOLD1 (apolipoprotein L domain containing 1)
- SIK1 (salt inducible kinase 1)
- SCRG1 (stimulator of chondrogenesis 1)
- IGLJ3 (immunoglobulin lambda joining 3)
- CDH2 (cadherin 2)
- ATMIN (ATM interactor)
- LGR5 (leucine rich repeat containing G protein-coupled receptor 5)
- SLC2A5 (solute carrier family 2 member 5)
- EPHA3 (EPH receptor A3)
- CYTH1 (cytohesin 1)
- SOX4 (SRY-box transcription factor 4)
- EIF1AY (eukaryotic translation initiation factor 1A Y-linked)
- ACSL3 (acyl-CoA synthetase long chain family member 3)
- CCL2 (C-C motif chemokine ligand 2)
- MFGE8 (milk fat globule EGF and factor V/VIII domain containing)
- LDLR (low density lipoprotein receptor)
- LGALS3BP (galectin 3 binding protein)
- MFAP5 (microfibril associated protein 5)
- SULF1 (sulfatase 1)
